# AF-41-QY60_1uM

Organism: Homo sapiens
Source: Harmonizome dataset NIBR DRUG-seq U2OS MoA Box Gene Expression Profiles
Set type: drug perturbation
Association: gene-drug perturbation associations by differential expression of gene following drug perturbation
Measurement: gene expression by RNA-seq

Dose=1uM, Lomitapide, Microsomal Triglyceride Transfer Protein (MTTP) Inhibitors targeting MTTP (Novartis, 9853053)

Increased expression (13):
- RHOG (ras homolog family member G)
- AP2S1 (adaptor related protein complex 2 subunit sigma 1)
- PPDPF (pancreatic progenitor cell differentiation and proliferation factor)
- TMEM258 (transmembrane protein 258)
- CST3 (cystatin C)
- RPS27 (ribosomal protein S27)
- PRAF2 (PRA1 domain family member 2)
- KRT81 (keratin 81)
- TRMT112 (tRNA methyltransferase activator subunit 11-2)
- APRT (adenine phosphoribosyltransferase)
- BCL7C (BAF chromatin remodeling complex subunit BCL7C)
- CTSD (cathepsin D)
- PHPT1 (phosphohistidine phosphatase 1)

Decreased expression (8):
COA4 VEGFA NME1-NME2 RPL11 FOXRED1 RBM12 EID2 RPL30

Link: https://pubchem.ncbi.nlm.nih.gov/compound/9853053
